Gene list: CRCGN009_HEPG2_24H:F17
Species: Homo sapiens
Database: Harmonizome dataset Carcinogenome Chemical Perturbation Carcinogenicity Signatures
Description: tolazamide 2.5 um perturbation at 24 h in HEPG2 (Carcinogenome)
Set type: small molecule perturbation
Association: gene-small molecule perturbation associations by differential expression of gene following small molecule perturbation
Measurement: gene expression by L1000 assay

Increased expression (27):
- INPP4B (inositol polyphosphate-4-phosphatase type II B)
- NUDT9 (nudix hydrolase 9)
- TAC4 (tachykinin precursor 4)
- UBQLN2 (ubiquilin 2)
- SMARCD2 (SWI/SNF related BAF chromatin remodeling complex subunit D2)
- HERC6 (HECT and RLD domain containing E3 ubiquitin protein ligase family member 6)
- CBR3 (carbonyl reductase 3)
- STIMATE (STIM activating enhancer)
- BACE2 (beta-secretase 2)
- C2CD2 (C2 calcium dependent domain containing 2)
- LCN2 (lipocalin 2)
- P4HTM (prolyl 4-hydroxylase, transmembrane)
- MAMLD1 (mastermind like domain containing 1)
- CIAO3 (cytosolic iron-sulfur assembly component 3)
- SNAP25 (synaptosome associated protein 25)
- LPAR2 (lysophosphatidic acid receptor 2)
- RRAGA (Ras related GTP binding A)
- FZD7 (frizzled class receptor 7)
- CYCS (cytochrome c, somatic)
- MAP7 (microtubule associated protein 7)
- UFM1 (ubiquitin fold modifier 1)
- PCDHB11 (protocadherin beta 11)
- GATA3 (GATA binding protein 3)
- RXYLT1 (ribitol xylosyltransferase 1)
- CMC2 (C-X9-C motif containing 2)
- EVL (Enah/Vasp-like)
- TIAM1 (TIAM Rac1 associated GEF 1)

Decreased expression (20):
CCNB2, DNAJA3, HERPUD1, IARS2, RAI14, VAT1, CTSD, CSK, TARBP1, NGRN, OXA1L, RAP2A, ABCC4, NR1H2, LMO1, JUP, RNF111, WDCP, CENPO, AGPAT4
